# Hepatitis C virus_human_CD8+ T-lymphocytes_GDS4880_microbe:119

Organism: Homo sapiens
Source: Enrichr library Microbe Perturbations from GEO
Set type: genes differentially expressed after infection
Resource: http://www.ncbi.nlm.nih.gov/geo/

Up-regulated or higher (329):
ABLIM1, ACTN1, ADTRP, AIF1, ALDH2, ANKDD1A, ANKRD20A11P, ANKRD20A9P, ANKRD36BP2, ANPEP, APOBEC3A, APP, AQP9, ARHGEF10, ARL17B, ARMCX1, ARMCX2, ARPC1B, ARRDC4, ASB13, ATP6V0E2-AS1, BASP1, BCL2A1, BEX3, BLNK,
BST1, BTLA, C1orf162, C4orf46, C5AR1, CACHD1, CASP8AP2, CCL3, CCR7, CD14, CD1D, CD24, CD300LF, CD33, CD36, CD83, CD93, CDCA7L, CDK20, CEP19, CERS6, CES1, CETN3, CFAP20, CFP,
CHMP7, CHST15, CLEC4A, CLEC7A, CLUHP3, CMTM2, CMTM8, COQ9, COTL1, COXFA4L3, CPVL, CSF2RB, CSF3R, CSGALNACT1, CSTA, CXCL1, CXCL16, CXCL2, CXCL8, CXCR2, CYB5D1, CYP1B1, DDX3Y, DEFA3, DENND5A,
DET1, DMXL2, DPEP2, DSC1, ECHDC3, ECRG4, EDAR, EGR1, EIF1AY, ENPP2, EOLA1, EOLA2, ERAP2, EREG, ERV3-2, FAM106A, FAM177A1, FBP1, FCAR, FCGBP, FCGR1BP, FCN1, FCRL1, FFAR2, FHIT,
FKBP5, FNIP1, FPR1, FZD6, G0S2, GAL3ST4, GCA, GEM, GIMAP1, GIMAP6, GJB6, GNAQ, GOLPH3L, GPAT2, GPAT3, GPRASP1, GTF2H2B, GTF2H2C, GUSBP5, HCAR3, HCK, HIPK1-AS1, HLA-DRB4, HOOK1, HSD17B7P2,
HSPH1, IER3, IFI30, IFNGR2, IGSF6, IL1B, IL1R2, IL1RN, IL6, IL6R, ILF3-DT, INSL3, IPCEF1, IRF1, IRF8, IRS1, IRS2, ITGA6, JAM3, KCTD12, KDM4B, KDM5D, KDM6B, KIF23, KLF4,
KLF7, KRTAP4-9, LDLRAP1, LEF1, LGALS12, LGALS2, LIAS, LILRB2, LINC00954, LOC100128737, LOC100131541, LOC100271832, LOC100288656, LOC100289049, LOC100289086, LOC100289230, LOC100506162, LOC100506318, LOC100506762, LOC100506856, LOC100507039, LOC100507110, LOC100507281, LOC100507397, LOC100507486,
LOC100507525, LOC100510692, LRIF1, LRRK2, LRRN3, LTF, LY96, LYPD3, LYZ, LZTS3, MAFB, MAL, MAN1C1, MARCKS, MAST4, MB21D2, MDS2, MEST, MGAM, MICU3, MKKS, MNDA, MPEG1, MRPL53, MS4A6A,
MS4A7, MSL3, MTUS1, MUC20, MYO15B, NAIP, NAMPT, NAP1L3, NBEA, NBPF20, NCF1, NCF2, NDFIP1, NFKB1, NFKBID, NFKBIZ, NOG, NOSIP, NR4A3, NRCAM, NUAK1, NUTM2B-AS1, OXNAD1, P2RY13, PASK,
PAX8-AS1, PFN2, PHACTR1, PIM3, PKIG, PLAUR, PLBD1, PLEK, PLEKHG4, PPBP, PPP1R14C, PRKAR2B, PTGS2, PTPRK, PTX3, QPCT, QRSL1, RAB31, RAI2, RAPGEF6, RBM20, RBP7, RCAN3, RETREG1, RFLNB,
RGPD1, RGPD2, RHOH, RNF130, RPS4Y1, S100A12, S100A8, S100A9, S100P, SCML1, SELL, SERINC5, SERPINA1, SERPINF1, SESTD1, SFMBT1, SH3BGRL2, SH3RF3, SHTN1, SIRAL2, SLC16A10, SLC22A4, SLC22A5, SLC5A6, SLC7A7,
SMCO4, SNAPC1, SNED1, SNHG32, SNTG2, SPINK2, SPINT2, SSBP3-AS1, ST3GAL1, STK33, TAF15, TBC1D4, TDRD9, TET1, TGFBI, THEM4, THEMIS2, TIMP2, TLR2, TM7SF3, TMEM272, TMEM79, TNFAIP6, TNFSF13B, TNS3,
TRABD2A, TREM1, TSPYL5, TTTY15, TUBB6, TXK, TXLNGY, ULBP2, USP32P2, USP9Y, UTS2, UTY, VCAN, VSIG1, YBX3, ZBED3, ZC3H12D, ZEB1-AS1, ZFP30, ZNF10, ZNF165, ZNF204P, ZNF232, ZNF331, ZNF420,
ZNF516, ZNF662, ZNF683, ZNRD2-DT

Down-regulated or lower (271):
C8orf88, SPRY1, CEMIP2, KLRC3, LIPC, KLRF1, AGAP1, XIST, EOMES, CMPK2, JAKMIP2, ARHGAP18, FCRL3, KLRG1, LOC403323, LOC101927722, SRXN1, ID1, LOC102724927, H2BC12L, HEATR9, PIK3R1, NEO1, SIGLEC17P, ZFP69,
LOC729732, SMAD5, ABCB1, C3AR1, TRBV24-1, C1orf174, IL12A, TAF13, CTSW, CRADD, TKTL1, STK39, ZNF22-AS1, TENT4B, LOC100294362, COL15A1, ZBTB16, DKK3, TMCC3, VAV3, C12orf75, PRSS21, OAS3, TERF1, MYO6,
LATS2, CCR6, PCTP, PLEKHG1, TOX, ISG15, SAMD9, LOC100507286, CRIM1, LOC100288693, IL26, MCOLN2, ASL, NUMA1, H2AC19, MIAT, AVPI1, PAM, TRBV10-2, PLEKHA7, TBX21, TGFBR3, SCRN1, MYOM2, FEZ1,
SYNM, PDGFD, JAZF1, MAP1LC3B, WHRN, HSH2D, SUSD1, LYAR, KIR2DS1, CHST7, LOC100509764, TYROBP, ACOT4, SMIM43, FKBP1B, SAMSN1, SIPA1L2, LRRC37A4P, MICAL2, SLFN12, TG, PLPP2, JAKMIP1, PRG4, H1-3,
GPR183, LOC285074, SOCS2, SMAD1, SH2D1A, CMIP, LMNB1, LTK, ATP6V1G2, H1-4, IFNGR1, TOX2, HHEX, SERPINI1, SYTL2, GNPDA2, METRNL, SPIN4, RPS6KC1, CLIC3, KLRB1, LOC100287024, PSME4, PTPN22, CATSPER2,
COLQ, LPA, ZNF57, TMEM117, MYBL1, B4GALT4, GZMK, ATG2A, LOC100505564, LOC643733, RBM24, SCARNA17, FOSL2, PLXND1, SAMD9L, DUSP2, LOC285812, GPR171, USP18, ZNF600, GZMA, PDLIM1, FAR2P2, HLA-DQB1, CXCR6,
KIR3DL3, TRDV3, IL23R, CEP78, SYNE1, KIR2DS5, CAMK2N1, NCR3, KIR2DL2, ALOX5AP, KIT, RIC8A, CCDC167, C17orf58, SYNGR3, LAG3, PRR5-ARHGAP8, TFIP11, SGCE, ABHD15, MBOAT1, P2RY14, GBP5, CD101, ENC1,
KIF21A, GPR137B, TLE1, DHCR7, KIR3DS1, CHKB-CPT1B, GALC, LOC286087, CA2, PLEKHF1, KIR2DS2, KIR2DS3, CXXC5, KIF5C, A2M-AS1, RORC, ME1, IFI44, LONRF3, GALNT3, KIR3DL1, CST7, ELOVL4, CAMTA1, AGO4,
IL18R1, CMC1, LINC00944, CHST2, TSIX, ADRB2, CFH, PIK3AP1, MGC24103, LAMP3, DPP4, IL18RAP, MLKL, CD160, NINJ2, TENT5C, PPP1R16B, CFHR1, FAM43A, CEBPD, IFI27, IL4I1, LPCAT1, DLG5, MXRA7,
SH2D1B, LOC100507307, PRF1, GYG1, H2BC9, TARP, FASLG, DUSP5, LOC100510542, KLRA1P, CAST, ANXA6, GPR65, KIR2DL3, SCART1, H1-2, LGR6, SPATS2L, TAFA1, IL15, PHACTR2, KIR2DL5A, TSPAN15, B4GALT5, ADAM12,
FRMD4B, CCNE2, ID2B, NAP1L5, MAF, HNRNPLL, NCR3LG1, LOC100506922, LOC284242, TLR3, SLAMF7, GFPT2, NPC1, CCR5, SMG1P1, PLAAT3, KIR2DL4, GTF3C1, IL12RB2, AKR1C3, SPRY2

Study: GDS4880
